Organism: Homo sapiens
Source: Harmonizome dataset Tahoe Therapeutics Tahoe 100M Perturbation Atlas
Set type: drug perturbation
Association: gene-drug perturbation associations by differential expression of gene following drug perturbation
Measurement: gene expression by RNA-seq

Increased expression (100):
PM20D1, FTL, TXNRD1, HSPA5, HSP90B1, PDE4D, RBM39, ZFAND3, CRIM1, RPS4Y1, PABPC1, GRAMD1B, HSP90AA1, PPP3CA, UBR5, MCL1, TPD52, PARD3, PCBP2, WDR43, RERE, RTN4, LANCL1, FNDC3B, P4HB,
SEMA3C, NFAT5, WWOX, ITGB1, PDIA6, PUM1, PUM2, HNRNPH1, MLLT10, HNRNPA2B1, ANKRD11, EIF3H, CCNL1, FTH1, PTK2, PPP6R3, FUS, WAC, AP2B1, PPP2R2A, UBAP2L, AHR, ADAM17, CNOT1, DYNC1H1,
GLS2, VEZT, HNRNPH3, CALR, MATR3, POLR2A, MARCHF6, SIK3, AKAP13, ERRFI1, CYP24A1, TPM3, GAPDH, EEF2, CYRIB, PDE8A, TBC1D8, ZNF292, YAP1, PLOD2, UBASH3B, ARID1B, ENAH, USP3, LPP,
ARHGEF12, FGB, ERBIN, SLC38A2, MBNL1, TNPO1, PKM, PPP2R5E, RNF145, BCLAF1, KHDC4, YBX1, ECT2, CTNNA1, CUL3, GNAI1, FGG, YBX3, WTAP, PRR16, PDIA3, RICTOR, HSP90AB1, COG5, DNAJC1

Decreased expression (100):
VIM MT2A PITPNC1 PYGL IGFBP3 AKAP12 STC1 ERO1A IER3 S100A6 ACTG1 CXCL8 HDAC9 TPM4 CAVIN1 COXFA4L3 TPT1 LOC102724023 IGF2 THSD4 TM4SF1 EGFR RPS8 MTHFD1L SERPINE2
BZW1 HLA-E ANGPTL4 IGFBP4 CYP1B1 FLNB SOX4 RPL37A SLC25A37 TFPI DHRSX INHBA SAMD4A KCNMA1 LAMC2 MYL12A IL6 ARPC2 RPS27A PHLDB2 MARCKS DHRS7 OSMR PSMA7 RAI14
MTHFD2L HMOX1 SH3KBP1 RPS6 ARHGAP26 WNT2B BPTF PCNX4 CD44 ZNF33A GNB1 LMNA NDRG1 CUX1 TPM1 RRBP1 RPL35A IGFBP1 SRGN TRIP11 DOCK5 HMGA2 SHANK2 TANC2 PRG2
PTMA ANKLE2 FBXO27 CLIP1 S100A10 MSRB3 BHLHE40 MYO9A CDCP1 EHBP1 ARPC1B NAV3 KYNU AHNAK2 HLA-B TBCA RPL26 HLA-A GOLGB1 LRRFIP1 CAP1 CALM1 PRSS23 CDK13 CTSL

Set: Sivelestat (sodium tetrahydrate)_NCI-H2030
Sivelestat (sodium tetrahydrate) perturbation in NCI-H2030 cell line (Tahoe Therapeutics)
